# Top Microglia-Specific Genes In Humans And Mice PMID29892006

Organism: Homo sapiens
Source: Enrichr library HDSigDB Human 2021
Set type: gene signatures collected for Huntington's disease research
Resource: https://www.hdinhd.org/

Genes (1019):
ABCB4 ABCC3 ABCD1 ABHD15 ABI3 ABL2 ACADS ACOD1 ACOX3 ACTB ACTR2 ADAM17 ADAM28 ADAP2 ADCY7 ADORA3 ADRB2 AFP AFTPH AIF1 AIM2 AKAP13 AKNA AKR1A1 AKR1B1
ALDH16A1 ALG8 ALOX5 ALOX5AP ALPK2 ANG ANGPTL7 ANKRD22 ANKRD44 ANO7 AOAH AP1B1 APBB1IP APOA2 APOBEC1 APOBEC2 APOBR APOC2 ARAP1 ARHGAP22 ARHGAP25 ARHGAP30 ARHGAP4 ARHGAP9 ARHGDIB
ARID3A ARID3B ARL11 ARL5C ARMC7 ARPC1B ARPC2 ARPC4 ARRB2 ARRDC5 ASB10 ASB2 ASGR2 ATF3 ATP13A3 ATP8B4 B4GALT1 BACH1 BANK1 BATF BATF3 BCL2A1 BCL3 BCO2 BHLHE41
BID BIN2 BLNK BMF BMP2K BNC2 BRAP BTG1 BTG2 BTK C1QA C1QB C1QC C1RL C3 C3AR1 C5AR1 C5AR2 CALHM6 CAMK1 CAMP CAP1 CAPN3 CAPNS2 CAPZA2
CAPZB CARD11 CARD9 CARS2 CASP1 CASP4 CASP5 CASS4 CBL CCDC86 CCDC88B CCL18 CCL2 CCL22 CCL24 CCL3 CCL3L1 CCL3L3 CCL4 CCL4L1 CCL4L2 CCL5 CCL7 CCR1 CCR2
CCR3 CCR6 CCR7 CCRL2 CD101 CD14 CD163 CD164 CD180 CD209 CD226 CD276 CD28 CD300A CD300C CD300E CD300LB CD300LD CD300LF CD36 CD37 CD4 CD48 CD5 CD52
CD53 CD68 CD69 CD72 CD74 CD79A CD79B CD80 CD83 CD84 CD86 CDCP1 CDH23 CDT1 CEBPA CEBPB CFAP45 CFAP74 CFLAR CGAS CH25H CHD2 CHST14 CHSY1 CILP2
CITED2 CLEC10A CLEC12A CLEC4A CLEC4D CLEC5A CLEC6A CLEC7A CLINT1 CLN5 CLN8 CLTA CMKLR1 CMTM3 CMTM6 CMTM7 CNDP2 CNPY3 COL27A1 COMP COMTD1 CORO1A COTL1 CPN1 CPVL
CREB3 CREG1 CRYBA4 CRYBB1 CSF1R CSF2RB CSF3R CSK CST7 CTSB CTSC CTSD CTSE CTSS CTSZ CTTNBP2NL CX3CR1 CXCL1 CXCL10 CXCL16 CXCL2 CXCL3 CXCR2 CXCR3 CXCR5
CYB561A3 CYB561D1 CYBA CYBB CYBC1 CYFIP1 CYP19A1 CYP2R1 CYSLTR1 CYTH4 CYTIP DAGLB DAPP1 DCSTAMP DDX21 DDX39A DDX5 DENND1C DEPDC7 DGKD DHRS3 DHRS9 DNAJB13 DNASE2 DOCK11
DOCK2 DOCK8 DOK1 DOK2 DOK3 DQX1 DSE DUOXA1 DUSP2 DUSP6 E2F2 E2F3 EBI3 EDEM1 EDEM2 EFHD2 EGR1 EGR2 EGR3 EHBP1L1 EHD4 ELF1 ELF4 ELMO1 EMP3
ENGASE ENO3 ENTPD1 EPSTI1 ERMAP ERP29 ETF1 ETV3 EVI2B EVL F13A1 F9 FAM110A FAM167B FBLIM1 FBP1 FBRS FCER1G FCGR1A FCGR1BP FCGR2A FCGR2B FCGR2C FCGR3A FCGR3B
FCMR FCRL1 FCRL2 FERMT3 FES FEZ2 FGD2 FGD3 FGL2 FGR FHOD1 FKBP5 FMNL1 FMNL3 FNDC7 FNIP2 FOLR2 FOLR3 FOXP4 FPR1 FRMD4A FRRS1 FUT4 FYB1 GAL3ST4
GALNT12 GAPT GAS6 GBGT1 GCNT1 GCNT7 GDF15 GGA3 GIT2 GLIPR1 GMEB1 GMFG GMIP GNA13 GNA15 GNG10 GNGT2 GNPDA1 GNS GOLM1 GP9 GPR132 GPR157 GPR160 GPR183
GPR34 GPR65 GPR84 GPSM3 GPX1 GRAMD1A GRB2 GRN GSDMD GSG1 GTF2IRD2 GTF2IRD2B GUCA1A GUCA1ANB-GUCA1A H3-3A H3-5 HAAO HAVCR2 HCAR2 HCAR3 HCK HCLS1 HCST HERPUD1 HEXA
HEXB HFE HIF1A HIVEP3 HK2 HK3 HLA-DMA HLA-DMB HLA-DOA HLA-DOB HLA-DQA1 HLA-DQA2 HLA-DRB1 HLA-DRB3 HLA-DRB4 HLA-DRB5 HLX HM13 HMGA1 HMGXB3 HMOX1 HPGD HPGDS HPN HPS3
HPSE HS6ST1 HSPA1A HSPB3 HVCN1 ICOS ICOSLG IER3 IER5 IFI30 IFITM10 IFNB1 IFNE IFNGR1 IFNGR2 IGHD IGHM IGKC IGSF6 IKZF1 IL10 IL10RA IL12B IL13RA1 IL16
IL17RA IL1A IL1B IL1R2 IL1RN IL21R IL27 IL36R IL4I1 IL4R IL6R IL7R ILDR1 INPP5D IRAG2 IRAK2 IRAK3 IRAK4 IRF2BP2 IRF4 IRF5 IRF8 ITGAE ITGAL ITGAM
ITGAX ITGB2 ITGB3 ITGB5 ITM2B ITPR2 ITPRIPL1 IVNS1ABP JAK1 JDP2 JMJD1C KCNA7 KCND1 KCNK6 KCNN4 KCTD12 KDM6B KHK KIAA2013 KLHL6 KLK8 KLRD1 KNG1 KYNU LAG3
LAIR1 LAIR2 LAPTM5 LAT2 LBX1 LBX2 LCP1 LCP2 LEFTY1 LGALS9 LGALS9B LGALS9C LGMN LHFPL2 LILRA1 LILRA2 LILRA3 LILRA4 LILRA6 LILRB1 LILRB2 LILRB5 LIMD2 LIMK1 LIPH
LIPM LPAR5 LPCAT2 LPIN2 LPXN LRBA LRMDA LRRC25 LRRC3 LRRC75A LRRK1 LSP1 LST1 LTB LTC4S LY86 LY9 LY96 LYL1 LYN LYVE1 LYZ M1AP M6PR MACROH2A1
MAF MAFB MAFK MAN1A1 MAN2B1 MAP2K3 MAP3K14 MAP3K8 MAPKAPK2 MARCKS MATK MBNL1 MCEMP1 MCL1 MED11 MED12L MED13L MEF2A MEF2C MFNG MFSD1 MFSD11 MFSD12 MGAT1 MGAT4A
MIDEAS MILR1 MIR222 MIR23A MIR27A MKNK1 MLPH MLXIPL MMP12 MMP9 MOB1A MOB3A MOB3C MORC1 MPEG1 MPP1 MRC1 MROH1 MRTFA MS4A14 MS4A4A MS4A4E MS4A6A MS4A6E MS4A7
MSH5 MSR1 MTHFD2 MTR MYADML2 MYBPC3 MYD88 MYL2 MYLIP MYMK MYO15B MYO18B MYO1F MYO1G MYO7A NAB2 NABP1 NAGLU NAGPA NAIP NAV3 NCF1 NCF1B NCF1C NCF2
NCF4 NCKAP1L NCOA3 NDST2 NEAT1 NEURL3 NFAM1 NFATC1 NFATC2 NFKB1 NFKBID NFKBIE NFKBIZ NINJ1 NKX3-1 NLRC4 NLRP1 NLRP3 NLRP4 NOD2 NPC2 NPL NR0B2 NRBF2 NRM
NRROS NTPCR NUAK1 NUAK2 NUMB OCSTAMP OGFRL1 OLFML3 OLR1 OR2B11 OR5V1 ORAI2 OSBPL11 OSM OTUD1 OTULINL P2RX1 P2RX4 P2RY12 P2RY13 P2RY6 P4HA1 PABPC1 PABPC3 PACSIN2
PAG1 PALD1 PARVG PCTP PDCD1 PDE3B PDGFB PDK1 PF4 PF4V1 PFN1 PICALM PIK3AP1 PIK3CD PIK3CG PIK3R1 PIK3R5 PILRB PLA2G15 PLA2G2D PLA2G4D PLAC8 PLAGL2 PLAU PLAUR
PLBD1 PLCB2 PLCG2 PLCL2 PLD4 PLEK PLEKHO1 PLEKHO2 PLIN2 PLXDC2 PLXNB2 PNP PON3 POU2F2 PPARG PPCDC PPP1R18 PPP1R3B PPP4C PPTC7 PRDM1 PRG2 PRKAB1 PRKCD PRR13
PRRG4 PSD4 PSMB8 PTAFR PTGER1 PTGER4 PTGS1 PTPN1 PTPN18 PTPN6 PTPN7 PTPRC PTPRE PTPRJ PYCARD QPRT QRFP RAB20 RAB27A RAB32 RAB39A RAB3IL1 RAB43 RAB8A RABGEF1
RAC2 RAP2B RAPSN RASA4 RASA4B RASAL3 RASGEF1B RASSF5 RBM38 RBM47 RBPJ RCBTB2 RCC2 RCOR1 REEP4 REL RENBP RETNLB RGS1 RGS10 RGS18 RGS19 RGS2 RHBDF2 RHOB
RHOH RILPL2 RIN2 RIN3 RINL RIPK2 RIPK3 RNASE10 RNASE2 RNASE3 RNASE4 RNASE6 RNF114 RNF135 RNF145 RNF149 RNF19B RPS2 RPS6KA1 RPS6KA4 RPTOR RRAD RREB1 RTN4RL1 RUMY1
RUMY2 RUMY3 RUMY4 RUNX1 RUNX3 S100A8 S100A9 SACK1G SALL1 SAMSN1 SASH3 SAT1 SCAMP2 SCARF2 SCIMP SCIN SCPEP1 SELPLG SERINC3 SERPINE1 SERPINF1 SERPINF2 SFMBT1 SFT2D2 SGK1
SH2B2 SH2B3 SH3BP2 SH3TC1 SIGLEC1 SIGLEC10 SIGLEC11 SIGLEC16 SIGLEC24P SIGLECL1 SIPA1 SIPA1L2 SKAP2 SKI SKIL SLA SLAMF1 SLAMF6 SLAMF8 SLAMF9 SLC11A1 SLC11A2 SLC12A6 SLC15A3 SLC15A4
SLC16A3 SLC16A6 SLC17A9 SLC18A1 SLC24A1 SLC25A37 SLC25A45 SLC29A3 SLC2A5 SLC2A9 SLC37A2 SLC38A10 SLC38A12 SLC39A4 SLC5A10 SLC7A7 SLC7A8 SLC9A9 SLCO2B1 SLFN12 SLFN12L SMAD3 SMAP2 SMIM35 SMPDL3B
SMURF1 SNX20 SNX29 SNX29P2 SNX5 SOCS6 SP110 SPATA13 SPATA31D3 SPATA46 SPHK1 SPI1 SPIB SPINT1 SPN SPNS3 SPP1 SQOR SRGAP2 SSH2 ST14 ST6GALNAC4 STAB1 STAMBPL1 STAT6
STING1 STK10 STK4 STK40 STX11 STXBP2 STYXL2 SUCNR1 SUN2 SUSD1 SUSD3 SYK SYTL3 TAB2 TAGAP TAL1 TASL TBX19 TBXAS1 TCIRG1 TCOF1 TEC TENT5A TENT5B TENT5C
TEP1 TFE3 TFEC TGFB1 TGFBI TGFBR1 TGIF1 THEMIS2 THUMPD3 TICAM2 TIFAB TIMD4 TIPE2 TLCD2 TLN1 TLN2 TLNRD1 TLR1 TLR2 TLR4 TLR5 TLR6 TLR7 TLR8 TLR9
TM6SF1 TMC8 TMEM106A TMEM119 TMEM156 TMEM273 TMEM52 TMEM52B TMEM71 TMEM86A TNF TNFAIP2 TNFAIP3 TNFRSF11A TNFRSF13B TNFRSF13C TNFRSF14 TNFRSF17 TNFRSF1A TNFRSF1B TNFSF14 TNFSF15 TNFSF18 TNFSF8 TNNI2
TNS4 TOR1AIP1 TOR4A TPM3 TRAF3IP3 TRAPPC14 TRAPPC6A TREM1 TREM2 TREML1 TREML2 TREML4 TRIB1 TRIM14 TRIM38 TRPM2 TRPM4 TRPV2 TSPAN32 TTF2 TUBA1C TUBB1 TUBB6 TUBGCP5 TULP2
TUT7 TXNIP TYROBP UBA7 UBAC2 UBASH3B UBE2F UBTD1 UCP2 UGT1A6 UNC13D UNC93B1 UPK1B USP35 VAMP8 VASP VAV1 VDR VMO1 VPS18 VRK2 VSIG4 WAS WASF2 WDFY4
WDR81 XCR1 XIRP1 YKT6 YTHDF2 ZBTB1 ZC3H12A ZC3H12D ZFHX3 ZFP36 ZFP36L1 ZMYND15 ZNF217 ZNF335 ZNF385A ZNF513 ZNF691 ZNF710 ZNRF2

Study: PMID:29892006
